LJP007 HEPG2 24H-GSK-1059615-10
Homo sapiens, Enrichr library LINCS L1000 Chem Pert

Set type: genes differentially expressed after treatment with a drug or compound
Resource: https://clue.io/

Up-regulated or higher (69):
PKN1, TWF2, NAV2, TSC2, ALDH6A1, FEZ2, CPD, LTBP3, PRKCSH, CLCN3, COL9A2, ANK2, GDPD5, ERBB3, IGF1R, MTUS1, RNMT, PLPP2, FAXDC2, ATP9A, ERBB2, HSD17B11, MGLL, MFAP2, PRAF2,
SYT1, SQSTM1, DHRS3, DDX17, CRISP3, GCNT3, IRS2, SLC7A11, MT1M, TMEM50A, MVP, HSD17B2, AKAP8L, FBLN1, DCLK1, CLCN4, SLC75A1, PLAAT3, PROM1, STXBP2, ANK3, PDZK1IP1, NDRG1, DOCK9, FOXO4,
CTSD, DEPP1, PDZD8, NIPSNAP1, MED1, WSB1, MTA1, PDCD4, PYGL, SCPEP1, ANXA10, HTATIP2, CYBA, PPARG, RHOBTB3, PPM1H, PCK2, SECISBP2L, APOD

Down-regulated or lower (70):
- CCT2 (chaperonin containing TCP1 subunit 2)
- JCHAIN (joining chain of multimeric IgA and IgM)
- RRS1 (regulator of ribosome synthesis 1)
- TMEM38B (transmembrane protein 38B)
- VDAC1 (voltage dependent anion channel 1)
- SPRR3 (small proline rich protein 3)
- TRIP13 (thyroid hormone receptor interactor 13)
- FHL1 (four and a half LIM domains 1)
- IL1RN (interleukin 1 receptor antagonist)
- CETN2 (centrin 2)
- FEN1 (flap structure-specific endonuclease 1)
- SCML1 (Scm polycomb group protein like 1)
- NDUFA8 (NADH:ubiquinone oxidoreductase subunit A8)
- PHLDA1 (pleckstrin homology like domain family A member 1)
- GTF2A2 (general transcription factor IIA subunit 2)
- GINS1 (GINS complex subunit 1)
- NXT1 (nuclear transport factor 2 like export factor 1)
- CLU (clusterin)
- COL3A1 (collagen type III alpha 1 chain)
- ODC1 (ornithine decarboxylase 1)
- IGHM (immunoglobulin heavy constant mu)
- TMEM97 (transmembrane protein 97)
- MS4A1 (membrane spanning 4-domains A1)
- HTRA1 (HtrA serine peptidase 1)
- TIMM8B (translocase of inner mitochondrial membrane 8 homolog B)
- HIRA (histone cell cycle regulator)
- PCP4 (Purkinje cell protein 4)
- CD24 (CD24 molecule)
- TUBB4B (tubulin beta 4B class IVb)
- ME2 (malic enzyme 2)
- HMGCS1 (3-hydroxy-3-methylglutaryl-CoA synthase 1)
- COL1A2 (collagen type I alpha 2 chain)
- PLN (phospholamban)
- SLPI (secretory leukocyte peptidase inhibitor)
- CCNA2 (cyclin A2)
- G3BP1 (G3BP stress granule assembly factor 1)
- DHCR24 (24-dehydrocholesterol reductase)
- RCC1 (regulator of chromosome condensation 1)
- PPIF (peptidylprolyl isomerase F)
- TMEM70 (transmembrane protein 70)
- SPR (sepiapterin reductase)
- CHI3L1 (chitinase 3 like 1)
- NKX3-1 (NK3 homeobox 1)
- CADM1 (cell adhesion molecule 1)
- CTSC (cathepsin C)
- CKS2 (CDC28 protein kinase regulatory subunit 2)
- LYZ (lysozyme)
- GRWD1 (glutamate rich WD repeat containing 1)
- SERPINA1 (serpin family A member 1)
- PTP4A1 (protein tyrosine phosphatase 4A1)
- IGFBP2 (insulin like growth factor binding protein 2)
- TMEM158 (transmembrane protein 158)
- FOSL1 (FOS like 1, AP-1 transcription factor subunit)
- GPNMB (glycoprotein nmb)
- CPA3 (carboxypeptidase A3)
- PBK (PDZ binding kinase)
- RRM2 (ribonucleotide reductase regulatory subunit M2)
- FDX1 (ferredoxin 1)
- SDF2L1 (stromal cell derived factor 2 like 1)
- SPARC (secreted protein acidic and cysteine rich)
- CD48 (CD48 molecule)
- RFC3 (replication factor C subunit 3)
- TNFAIP3 (TNF alpha induced protein 3)
- RAD23B (RAD23 nucleotide excision repair protein B)
- CD200 (CD200 molecule)
- CDC25A (cell division cycle 25A)
- GINS2 (GINS complex subunit 2)
- CDK1 (cyclin dependent kinase 1)
- MAB21L2 (mab-21 like 2)
- LUM (lumican)
